Organism: Homo sapiens
Source: Harmonizome dataset Carcinogenome Chemical Perturbation Carcinogenicity Signatures
Set type: small molecule perturbation
Association: gene-small molecule perturbation associations by differential expression of gene following small molecule perturbation
Measurement: gene expression by L1000 assay

Increased expression (4):
- LRPAP1 (LDL receptor related protein associated protein 1)
- LSR (lipolysis stimulated lipoprotein receptor)
- METRN (meteorin, glial cell differentiation regulator)
- ZW10 (zw10 kinetochore protein)

Decreased expression (3):
- CXADR (CXADR cell adhesion molecule)
- MT1X (metallothionein 1X)
- MAFF (MAF bZIP transcription factor F)

Gene list: CRCGN015_HEPG2_48H:E21
n,n??=-diacetylbenzidine 11.36 um perturbation at 48 h in HEPG2 (Carcinogenome)
